Organism: Homo sapiens
Source: Enrichr library LINCS L1000 Chem Pert Consensus Sigs
Set type: genes differentially expressed after treatment with a drug or compound
Resource: https://maayanlab.cloud/sigcom-lincs/#/Download

Up-regulated or higher (244):
ACAT2 ACTA2 ACYP2 ADD3 ADIRF AFP AGT AK4 AKAP12 AKAP7 AKR1B10 ANK2 ANXA1 ANXA5 APRT AQP3 BAMBI BBOX1 BEX1 BMP6 BPHL C2CD2 C7 CALB1 CARHSP1
CAST CAV2 CCK CCL20 CCNF CD3D CD44 CDH2 CELSR2 CFDP1 CHEK2 CHI3L2 CIAO3 CMC2 CNN1 CNN3 COL1A2 COX5B CPE CPVL CRABP2 CRYAB CRYBG1 CRYL1 CSGALNACT1
CSPG5 CST7 CX3CR1 CXCL1 CXCL12 CXCL6 CXCL8 CYCS DAXX DEFB1 DEPP1 DOK5 DPY19L1 DPYSL3 EIF5A ELOVL2 ERG ETNPPL F2R F8 FABP7 FAM107A FAM171A1 FCGR3B FGB
FGG FRZB FXYD6 FZD4 GATA6 GATM GBP1 GCA GGH GLDC GOLM1 GOLT1B GPR37 GRAMD1C GUCY1A1 HAT1 HBB HERC5 HILPDA HMGB2 HOPX HSPA2 HSPB8 ID4 IDH2
IDI1 IFI16 IFI6 IGFBP5 IGLL1 IKZF1 IL1RN IL32 INA IPO13 ITGAV ITM2C KCNJ16 KDM3A KLF2 KRT13 KRT14 KRT5 KRT81 LCN2 LGALS9 LMO2 LSM5 MAL MDK
MGAM MGP MMP9 MSMO1 MT1F MT1H MT1HL1 MT1X MUC16 MXI1 MXRA7 MYH11 MYLK NDRG2 NDRG3 NDUFA7 NETO2 NMI NPC2 NPTXR NPY NR2F1 NRCAM NRN1 NUSAP1
P4HA1 PAH PAPSS2 PBLD PDLIM3 PDZK1IP1 PEG3 PFKL PFKP PGAM1 PGK1 PI3 PIPOX PITPNC1 PITX1 PLA1A PLAT PLN PLOD2 PLPP3 PLSCR4 PNMA2 PNRC1 PPP2R2B PRKCB
PRKCH PRPF4 PRR7 PRUNE2 PTGER4 PUF60 QPCT QRSL1 RAB31 RAB32 RAPGEF5 RARRES1 RGS10 RHCG RIPOR2 RNASET2 RNF167 RNF5 RPL26L1 RRAGD S100A2 S100A7 S100A8 S100A9 SCD
SCG2 SCML1 SCRG1 SELENOP SELL SERPINB2 SERPINI1 SLC35E3 SLPI SNAP25 SNRPG SORBS3 SOX9 SPARC SPART SPP1 SPRR3 SRC SRGN SRPX2 ST8SIA1 STEAP1 SUV39H1 SYNE1 TF
TFPI THAP11 TIAM1 TM4SF1 TMEM45A TMOD1 TMPRSS11E TMSB15A TNC TNFAIP8 TOX TPM2 TPM4 TUBA4A VCAM1 VSNL1 VTCN1 WWTR1 YPEL5

Down-regulated or lower (247):
MRPS2, PER3, SLC20A1, DCK, DUOX1, ZEB1, PRPF19, ADAM28, TFF1, TIMP1, ENTPD3, MAB21L1, RAD23B, RXRA, CD36, FAM120A, PPP3CA, ALG13, EIF4G3, AGO3, EXT1, HOXB6, DCLK1, HSD17B2, SELENBP1,
ADO, CUX1, SRRM2, GPER1, TGFBI, GPATCH2, BCAT2, LRP5, SLC35D1, PLEK2, OBSL1, EGR1, RUFY3, TXNIP, RHOBTB3, SHROOM2, SIRT3, JCHAIN, DLC1, RRBP1, ZNF195, RET, DUSP10, BTBD3, SLC39A6,
SLCO4A1, SFTPD, UTP3, RTN2, MECOM, NVL, SERTAD2, STX6, UAP1L1, SNED1, KPNB1, TWIST1, OLFML2A, ABCF2, AKR1C2, RGS13, DEGS1, LAMB3, SNAI2, FBXL12, CD63, PPP1R26, TM9SF3, AKR1C3, INPP5A,
SNAPC4, EEF1A2, SCAF4, ZNF211, LPXN, FCER1A, CIT, RAB40B, TRAPPC3, TNFRSF10B, PPFIBP2, ZNF804A, GSE1, CD1A, TIMP3, GRSF1, CCDC86, PFKM, LPL, TFF3, NELL2, MAOA, MME, MGLL, APLP2,
SDC2, RGS16, THBS2, FASTKD1, ZNF586, PYCARD, METAP2, HEY1, SEC16A, BMS1, GSPT1, DST, ZNF551, COL15A1, ABCC5, RFTN1, ID1, ZC3H11A, HACD3, PER1, MUC1, ASS1, AKR1C1, NID1, WIF1,
RUBCNL, DNMBP, MLLT11, AGR2, SEC14L1, GAL, HERC2, EPS8L2, CYP26A1, ELF5, ANGPTL2, IGFBP6, ADGRF5, ASAP2, AHNAK, CYP2E1, CTSH, ATP9A, FLRT3, RAPGEF2, IRS2, CTSK, MID1, MEF2C, ROCK2,
CD55, RCAN2, GPC4, PLCB4, WIPI1, ACADVL, PGC, PILRB, SLC30A1, NXN, SCUBE2, PIEZO2, STAP1, PPP1R15A, PLK2, ARL4A, DENND1B, SWAP70, FASN, ALDH1A1, CGA, WDR26, P3H1, HDC, CXCL14,
ANXA10, INHBB, SERPINF1, MET, CHKA, ECI2, OSBPL3, CRTAC1, CST1, SFTPB, TIMM9, CDC20, TENT5A, SCGB1A1, CFTR, DLX5, RGCC, NFATC3, TFF2, MLPH, ST6GALNAC4, HERPUD1, LEF1, KIF14, ABCG1,
PDE4A, CNIH4, SIK1, GATA2, MTRR, TRIM22, COL10A1, NOTCH1, NBPF10, KLC1, PIK3C2B, FABP4, PPARG, RNH1, DPP4, FBXO28, POU2AF1, IFT57, ZDHHC11, SLC39A14, PAEP, PLIN2, L1CAM, CHST2, TBL1X,
DNM1L, PLA2G10, IPO7, ACSL5, TACC2, CD164, CAPRIN2, CD40, LIMA1, SMYD2, TMPRSS2, PIP5K1B, SHC1, IDE, SLC6A15, CA12, COLEC12, DHRS2, CTSE, EPS8, SQSTM1, PLEKHA5

Gene list: Carbachol
